Organism: Homo sapiens
Source: Harmonizome dataset LINCS L1000 CMAP Chemical Perturbation Consensus Signatures
Set type: small molecule perturbation
Association: gene-small molecule associations by differential expression of gene following small molecule perturbation
Measurement: gene expression by L1000 assay

Decreased expression (1):
GAPDH

Gene list: BRD-K55260239
